Sodium Salicylate_COLO 205
Homo sapiens, Harmonizome dataset Tahoe Therapeutics Tahoe 100M Perturbation Atlas

Sodium Salicylate perturbation in COLO 205 cell line (Tahoe Therapeutics)

Set type: drug perturbation
Association: gene-drug perturbation associations by differential expression of gene following drug perturbation
Measurement: gene expression by RNA-seq

Increased expression (100):
- LMO7 (LIM domain 7)
- MACC1 (MET transcriptional regulator MACC1)
- SPATA13 (spermatogenesis associated 13)
- FTH1 (ferritin heavy chain 1)
- SYNE2 (spectrin repeat containing nuclear envelope protein 2)
- LYZ (lysozyme)
- EPS8 (EGFR pathway substrate 8, signaling adaptor)
- MYO1E (myosin IE)
- GCLC (glutamate-cysteine ligase catalytic subunit)
- ERBIN (erbb2 interacting protein)
- FOS (Fos proto-oncogene, AP-1 transcription factor subunit)
- TMC5 (transmembrane channel like 5)
- BAIAP2L1 (BAR/IMD domain containing adaptor protein 2 like 1)
- MCU (mitochondrial calcium uniporter)
- EPSTI1 (epithelial stromal interaction 1)
- KIAA1217 (KIAA1217)
- SLC12A2 (solute carrier family 12 member 2)
- VCL (vinculin)
- PHF3 (PHD finger protein 3)
- SEC31A (SEC31 homolog A, COPII component)
- IGFBP3 (insulin like growth factor binding protein 3)
- DUSP10 (dual specificity phosphatase 10)
- ARHGEF38 (Rho guanine nucleotide exchange factor 38)
- EPHB2 (EPH receptor B2)
- TJP1 (tight junction protein 1)
- JAK1 (Janus kinase 1)
- EZR (ezrin)
- CXCL8 (C-X-C motif chemokine ligand 8)
- XDH (xanthine dehydrogenase)
- NAMPT (nicotinamide phosphoribosyltransferase)
- RFX2 (regulatory factor X2)
- ITGA6 (integrin subunit alpha 6)
- PTPN12 (protein tyrosine phosphatase non-receptor type 12)
- PARP4 (poly(ADP-ribose) polymerase family member 4)
- SMURF1 (SMAD specific E3 ubiquitin protein ligase 1)
- ERN1 (endoplasmic reticulum to nucleus signaling 1)
- GNPDA1 (glucosamine-6-phosphate deaminase 1)
- INPP4B (inositol polyphosphate-4-phosphatase type II B)
- AOPEP (aminopeptidase O (putative))
- RHPN2 (rhophilin Rho GTPase binding protein 2)
- SPTBN1 (spectrin beta, non-erythrocytic 1)
- CCNL1 (cyclin L1)
- SAMD4A (sterile alpha motif domain containing 4A)
- RABGAP1L (RAB GTPase activating protein 1 like)
- FOSB (FosB proto-oncogene, AP-1 transcription factor subunit)
- RAB7A (RAB7A, member RAS oncogene family)
- NFKB1 (nuclear factor kappa B subunit 1)
- MON2 (MON2 regulator of endosome-to-Golgi trafficking)
- ABCC3 (ATP binding cassette subfamily C member 3)
- MYO5B (myosin VB)
- XAF1 (XIAP associated factor 1)
- ZNF165 (zinc finger protein 165)
- RBM47 (RNA binding motif protein 47)
- AKAP13 (A-kinase anchoring protein 13)
- HM13 (histocompatibility minor 13)
- LYN (LYN proto-oncogene, Src family tyrosine kinase)
- NEDD9 (neural precursor cell expressed, developmentally down-regulated 9)
- SLC7A1 (solute carrier family 7 member 1)
- MAP3K20 (mitogen-activated protein kinase kinase kinase 20)
- NFKBIZ (NFKB inhibitor zeta)
- ARIH1 (ariadne RBR E3 ubiquitin protein ligase 1)
- TNFAIP3 (TNF alpha induced protein 3)
- MAP7 (microtubule associated protein 7)
- PPARG (peroxisome proliferator activated receptor gamma)
- ABHD2 (abhydrolase domain containing 2, acylglycerol lipase)
- FHIT (fragile histidine triad diadenosine triphosphatase)
- NCEH1 (neutral cholesterol ester hydrolase 1)
- CRY1 (cryptochrome circadian regulator 1)
- ZBTB20 (zinc finger and BTB domain containing 20)
- SLC7A11 (solute carrier family 7 member 11)
- AFF1 (ALF transcription elongation factor 1)
- IGF2BP2 (insulin like growth factor 2 mRNA binding protein 2)
- NEBL (nebulette)
- ANKRD10 (ankyrin repeat domain 10)
- DHFR (dihydrofolate reductase)
- ASH1L (ASH1 like histone lysine methyltransferase)
- GRK3 (G protein-coupled receptor kinase 3)
- SLK (STE20 like kinase)
- PSEN1 (presenilin 1)
- HKDC1 (hexokinase domain containing 1)
- FA2H (fatty acid 2-hydroxylase)
- YWHAZ (tyrosine 3-monooxygenase/tryptophan 5-monooxygenase activation protein zeta)
- OCLN (occludin)
- SPATA6L (spermatogenesis associated 6 like)
- EGR1 (early growth response 1)
- CD68 (CD68 molecule)
- VPS37B (VPS37B subunit of ESCRT-I)
- BACE2 (beta-secretase 2)
- RDH10 (retinol dehydrogenase 10)
- SIPA1L1 (signal induced proliferation associated 1 like 1)
- SREBF2 (sterol regulatory element binding transcription factor 2)
- DDIT3 (DNA damage inducible transcript 3)
- CRIM1 (cysteine rich transmembrane BMP regulator 1)
- UTY (ubiquitously transcribed tetratricopeptide repeat containing, Y-linked)
- MAP3K5 (mitogen-activated protein kinase kinase kinase 5)
- SEC24A (SEC24 homolog A, COPII component)
- IGF1R (insulin like growth factor 1 receptor)
- EPB41L5 (erythrocyte membrane protein band 4.1 like 5)
- FNIP1 (folliculin interacting protein 1)
- ARL5B (ARF like GTPase 5B)

Decreased expression (100):
HSP90B1, UBC, HSPA5, TPT1, GAPDH, B2M, TXNIP, ENO1, PKM, DNAJC15, PTMA, LCN2, AHNAK, IFI6, RPL23, INTS6, ELF3, TMSB10, PABPC1, BTBD9, EPCAM, RPS27A, PDIA4, LRCH1, PGK1,
CTNNA1, PERP, P4HB, UBR2, C6orf132, RPS8, FTL, RNF43, PDIA3, PCBP2, NDRG1, RPS6, CALR, PRRC2C, RPS3, LDHA, CANX, RPLP1, PTBP3, ARGLU1, MT2A, RPL12, WSB1, RPL37A, CTNND1,
ARHGAP26, GFPT1, HSP90AB1, RPL26, RUNX1, HNRNPA2B1, TOP2A, TSC22D1, ASPH, EIF1, S100A10, RPL31, RPL11, LIMA1, RNF213, RPL35A, EFNB2, ADAM10, IFNGR1, EHF, NFAT5, RPL19, RPS12, ZNF207, EIF4A1,
AP3B1, RPS19, NAP1L1, RPL18, RPL34, PLSCR2, PTPRF, NCKAP5, APLP2, IFI27, SORBS1, DDX5, RPL37, RPL9, JUN, ARL6IP1, NRIP1, N4BP2L2, IRS2, GPRC5A, DDX60, MEIS2, B4GALT5, RPS23, MYL6
